PNU-0230031-3629
Homo sapiens, Harmonizome dataset CMAP Signatures of Differentially Expressed Genes for Small Molecules

Set type: small molecule perturbation
Association: gene-small molecule associations by differential expression of gene following small molecule perturbation
Measurement: gene expression by microarray

Increased expression (100):
ABCC3, ADAMDEC1, ALPL, APOC1, CACNB1, CD22, CEACAM4, CFAP45, CHST3, CLCN4, CLDN17, COL7A1, COL8A2, CSPG5, CTRC, CYP2D6, CYP3A5, DAPK2, DBF4B, DEFA4, ECE1, EDA, ERG28, ETV1, FCER1G,
FGF17, FHL1, FUT3, HABP2, HBS1L, HIVEP3, HNRNPDL, HR, IFI27, IFIT1, IFNA14, IL1RN, IL36G, ITGB6, KHSRP, KLF13, KLRC4, KRT2, LOC157562, LYZL6, MAFF, MCAM, MEP1B, MTCL2, MYOC,
NDRG2, NELL2, NFKBIL1, NKX2-5, NPY, NR0B2, NR4A1, NRAP, NUDCD3, OAS1, ODAD2, OGFR, OPRL1, PARP3, PCDH1, PCDHB17P, PCSK6, PDGFRA, PER1, PIGN, PLEK, PLTP, PSTPIP1, RAD52, RAPGEF5,
RBMS3, RSU1, RYR1, S100A1, SAA3P, SKIL, SLC11A1, SLC6A3, SLCO1A2, SOD3, SYN2, SYNE3, TBC1D2, TBXA2R, TGFA, TMEM63A, TMOD1, TONSL, TPMT, TTLL3, TUBA8, USP2, XPNPEP1, ZMIZ2, ZNF358

Decreased expression (97):
AIRE AKR1B1 APBB3 APOD ARHGAP4 ARHGDIG ARID3B BAG4 BAHCC1 BBC3 BMP10 BRAF C11orf21 C1QTNF3 CACNA1H CALML5 CAMK4 CLSTN2 CTSK CYP1A1 DAPP1 DFFB DNMT3A DOK2 DOK5
ERCC4 ERN1 FGF13 FSCN1 GID4 GNA14 GNG4 GSTT4 H1-4 H3C6 H4C4 HMGB3P1 ID1 IL12RB1 IL4R ITM2C KCNN2 KCNN4 KDM7A KIF4A LIN7A LINC00115 LMAN2L MAGEA5P MAGI1
MOB3B MPDU1 MRNIP NECTIN3 NLRX1 NOD1 NUDT18 NYNRIN PACS1 PAQR3 PARD6A PCDHA5 PGR PITPNM1 PLA2G4C PLEKHA2 QPCTL QSER1 RAB3D RAB3IL1 RAB8B RBM4B RGS2 RLN1 RNF125
RPL13P5 RRAGB SERGEF SLC12A9 SLC8B1 SP1 SPC25 STRN TFAP4 TMEM158 TMEM242 TOP6BL UPP1 VIPR1 VPS9D1 WDR76 YIF1B ZDHHC14 ZNF16 ZNF165 ZNF532 ZNF767P
